LJP008 A549 24H-AGK-2-0.37
Homo sapiens, Enrichr library LINCS L1000 Chem Pert

Set type: genes differentially expressed after treatment with a drug or compound
Resource: https://clue.io/

Up-regulated or higher (12):
ZSCAN18, TXNDC9, EFNB2, CCNG2, CPS1, FGB, HBB, CIAO3, PRUNE2, C5, KRT15, LRRC15

Down-regulated or lower (19):
- SLC16A3 (solute carrier family 16 member 3)
- DKK1 (dickkopf Wnt signaling pathway inhibitor 1)
- FOSL1 (FOS like 1, AP-1 transcription factor subunit)
- CHGB (chromogranin B)
- PODXL (podocalyxin like)
- ARHGDIA (Rho GDP dissociation inhibitor alpha)
- CLIC4 (CLIC family member 4)
- TIPARP (TCDD inducible poly(ADP-ribose) polymerase)
- P2RX5 (purinergic receptor P2X 5)
- PEA15 (proliferation and apoptosis adaptor protein 15)
- CTSE (cathepsin E)
- LOC100505650
- SCD (stearoyl-CoA desaturase)
- TAGLN2 (transgelin 2)
- TPM4 (tropomyosin 4)
- LAMP1 (lysosome associated membrane protein 1)
- CCL2 (C-C motif chemokine ligand 2)
- LGALS1 (galectin 1)
- CCN1 (cellular communication network factor 1)
